Organism: Homo sapiens
Source: Harmonizome dataset LINCS L1000 CMAP Signatures of Differentially Expressed Genes for Small Molecules
Set type: small molecule perturbation
Association: gene-small molecule associations by differential expression of gene following small molecule perturbation
Measurement: gene expression by L1000 assay

Increased expression (119):
SCD5, ANPEP, SCGB2A2, IFITM2, RHOBTB3, XIST, CPD, F2R, ATP2B1, MX1, MEF2C, MGLL, CXCL8, CAV2, HCAR3, PSAT1, SLC4A4, TCF4, DHRS3, NRGN, TNFSF10, MT1F, ADGRF5, CCN2, NFKBIA,
DBN1, ASAP2, PRKACB, XPNPEP1, LHX2, TXNL4B, OPHN1, TFPI2, RAB3B, ISG15, MT1M, SRPRA, PSPH, OLFM4, PTGS1, RSAD2, YTHDF1, PLIN1, IFITM1, SAT1, VLDLR, WSB1, CXADR, FAM3C, CPM,
SEPTIN6, ADD3, CHI3L1, MAOA, MT1X, RGS4, HERC5, SERPINA3, LOX, IGFBP7, G0S2, PTCH1, BAG1, ALDH5A1, FOLR1, EPAS1, CCL5, ALDH1A3, HOMER2, MSN, GPNMB, MFAP3L, SERPING1, SLC11A2, TGFA,
VTCN1, NR3C1, EXPH5, FTH1, VWA5A, DLC1, MT1H, PDZK1IP1, DUSP1, PRKAG2, SPRY4, IFITM3, ASRGL1, LAMP3, ADH1B, CCND2, STC1, IL13RA1, CLEC2B, PDK4, FHL1, CYBA, IFIT3, ISYNA1, XAF1,
HOMER1, AKR1B1, TMSB15A, SEL1L3, MAP4K4, FOSB, TNFAIP3, SGK1, DEGS1, PDZD2, SCARB2, HLA-DQA1, LYN, GALNT12, MT1E, PROM1, MT1G, PRKAR2B, 1060P11.3

Decreased expression (87):
KYNU, CCNA2, CDC20, RNMT, ATF1, PARP2, BAG3, DHRS2, PUF60, S100A9, UBE2C, CX3CR1, VCAM1, DNAJB1, HLA-DRA, PPP2R5E, SERPINB5, CSTA, NUP62, TOX3, EIF5, MREG, MAPKAPK3, AURKA, AKR1C3,
NCOA3, C2CD5, JCHAIN, PLN, TFB2M, HEATR1, PNP, TACSTD2, CEACAM6, SPINK1, LMBRD1, RAE1, TM9SF3, NKX3-1, CHORDC1, SLC2A1, CDK1, DCK, FERMT1, CA1, TBL1XR1, KCNN4, CALML3, VGLL4, SYNCRIP,
PHF20, LY6D, TMEM176B, XBP1, ABCF3, S100P, KRT14, GATA3, HLA-DPA1, MAL, USP7, POLE2, TBP, KRT15, OPN3, HEXIM1, BCL2A1, ACKR3, G3BP1, POP4, TIMM9, SLPI, POLG2, CD24, PCNA,
CD58, CHPT1, STIP1, PSMD10, NOL11, HBD, PFKP, SOX4, TSKU, FOXJ3, BAMBI, TFF1

Gene list: BRD-K53417444_OTSSP167_MCF7_24_h_1.11_um
